Gene set: STK-111867
Species: Homo sapiens
Database: Enrichr library LINCS L1000 Chem Pert Consensus Sigs
Set type: genes differentially expressed after treatment with a drug or compound
Resource: https://maayanlab.cloud/sigcom-lincs/#/Download

Up-regulated or higher (243):
ACP6 ADA2 ADAM23 AEBP1 AKT3 ALDH18A1 ALDH5A1 APOBEC3A APOBEC3B AQP8 AQP9 AREG ARL14 ARL4A ATP1B3 ATP2A3 ATP5MC1 ATR AURKA BCAS1 BCAS2 BCHE BEX1 BGN BTG3
C1S C2CD5 C3 C3AR1 C9 CA2 CALML5 CBR3 CCL19 CCL5 CCNB1 CD14 CD96 CDC20 CDC42SE1 CDCA4 CDH1 CDO1 CEACAM1 CEACAM7 CHAC1 CHI3L1 CKAP2 CLDN8 CLEC11A
CMAS COG2 COL5A2 COL6A1 COL6A2 CST7 CTNND2 CTSZ CX3CR1 CYBA CYP3A5 DEFB1 DHRS11 DIMT1 DKC1 DSP E2F3 EFHD1 EIF4E EIF4E2 ENTPD6 EPB41L3 FABP1 FCGBP FCHO1
FCN1 FERMT1 FGF9 FKBP11 FUT9 FXYD3 GAD1 GATM GFAP GFPT2 GGPS1 GLDC GOLT1B GPM6A GPM6B GPX2 GREM1 GSTO1 GUCA2A GYG1 GZMB HAMP HERC5 HIGD1A HLTF
HMGB3 HMGCS2 HMMR HNRNPD HPF1 HSD17B2 HSPA2 ICAM2 IGFBP1 IKZF1 IL1R2 INA INSM1 JMJD6 KANK1 KRAS KRT16 KRT19 KRT20 KRT23 KRT5 LAGE3 LUM MFAP3L MICALL2
MMP9 MPHOSPH6 MRPL39 MS4A12 MT1M MTM1 MUC5B MXRA5 MXRA7 MYBL2 NAE1 NAP1L3 NID2 NNMT NPTX2 NR1D2 NUTF2 OASL OGDHL PAPSS2 PAQR3 PBLD PCK1 PDCD4 PEG3
PFKL PGBD5 PIP PIP5K1B PLAAT3 PLAT PLAUR PLCG2 PLK1 PLP1 PODXL POSTN PPIF PPP2R1B PRIM1 PRKAR2B PROM1 PRR11 PRSS3 PTCH1 PTPRN2 PTTG1 PTX3 PUF60 QKI
RADX RBM34 RCAN1 REEP1 RGS1 RGS4 RPA3 RPP40 RTN1 S100A7 S100A9 S100B S100P SAMSN1 SATB2 SCG5 SCGB1D2 SCGB2A2 SCO2 SCRG1 SERPINA1 SERPINA3 SERPINA5 SLC20A1 SLC25A15
SLC26A2 SLC26A3 SLC2A10 SNRPB SNX10 SORBS1 SOX10 SPINK1 SQOR SRC SRPRB SRSF5 SSX2IP ST6GALNAC2 STK10 STX18 STXBP3 TAF15 TDO2 TENT5C TFF1 TFF3 THY1 TIAM1 TIPRL
TMEM255A TNFRSF17 TSPAN13 TSPAN7 TST UGDH UGT2B28 UNG UTP14A VNN1 WDR7 XPNPEP1 XYLT1 YRDC ZEB2 ZG16 ZIC1 ZW10

Down-regulated or lower (247):
ACVR1, ADAMTS1, ADGRL2, AFF1, AHDC1, ALCAM, ANPEP, ANXA3, APBB2, AQP3, ARG2, ARID1A, ARMCX2, ARMCX3, ARNT2, ATP2A1, ATP2A2, ATP5PD, ATXN10, BAG3, BASP1, BCAM, BCL6, BIN1, BPIFA1,
BRD4, BST2, CAPG, CAVIN2, CAVIN3, CCNG2, CD55, CD74, CD99, CDK4, CDKN1A, CDS1, CEBPB, CEMIP, CFD, CITED2, CNOT4, CPE, CSRP1, CYB5A, CYP1B1, CYP4B1, DAPK1, DDIT4, DHCR24,
DPP4, DPYSL2, DRAM1, ECHDC3, EDEM1, EFEMP1, ELL2, EMX2, ENO3, ENPEP, ENPP2, EPAS1, EPHX1, ESYT1, EXT1, EYA1, F2RL1, FADS1, FADS3, FAM13A, FGD6, FILIP1L, FLRT3, FOLR1, FRY,
FUCA1, FXYD1, GALNT3, GDF15, GNG11, GSTA1, GSTP1, GSTT1, GTPBP8, HBB, HCFC1R1, HGSNAT, HLA-DQA1, HLA-DRA, HMOX1, HNMT, HOXB2, HOXC6, HOXD1, HSP90B1, HSPA1A, HSPA5, HSPA6, HSPA8, HSPH1,
IARS2, IDH1, IGF1, IGFBP2, IMPA2, IPO13, ITFG1, ITGB1BP1, ITGB6, JAK1, JPT1, KAT6A, KLHL41, LAPTM4B, LBH, LGR5, LIMCH1, LMO3, LPAR1, LPAR6, LPIN1, LPP, LRIG1, LSM5, LY96,
MBOAT7, MCOLN1, MDFIC, ME3, MET, MEX3D, MID1IP1, MLLT11, MME, MN1, MOAP1, MS4A1, MSLN, MSMB, MSMO1, MSRB2, MTUS1, MXI1, MYL1, MYL6B, NCF2, NDFIP1, NDNF, NDRG1, NEFH,
NEU1, NKX2-1, NOX4, NQO2, NR3C1, NRP1, NUP85, ODC1, OLFML2A, OSBPL10, OSMR, P3H2, PACSIN3, PAK1, PALLD, PARD3, PDGFC, PELI1, PELO, PFDN4, PIEZO2, PIK3CA, PKM, PLA2G4A, PLAU,
PLK2, PLN, PMM2, POLR1D, PON3, PPL, PPP1R15A, PPP1R3C, PPP3CA, PRDX2, PRSS8, PTN, PTPRM, RAD23B, RETREG1, RGS5, RNASE1, RNASET2, RPS6KA2, RRAS2, RTN2, RYR1, SASH1, SAV1, SC5D,
SCGB1A1, SDC2, SELENBP1, SELENOP, SETD5, SFRP4, SGK1, SLC7A11, SLC7A8, SOCS1, SOD3, ST13, STAT6, STC1, STX3, SVIL, TACSTD2, TBL1X, TBX3, TES, TFPI, TGFBI, TGFBR2, TMEM243, TMPRSS2,
TNNC1, TNNC2, TNNI1, TNNT1, TOB2, TPD52L1, TRIM22, TSPAN8, TSPYL5, TTC3, TTN, UBE2H, WFDC2, YAP1, YME1L1, ZBTB16, ZFHX3, ZNF12, ZNF266, ZNF395, ZNF43, ZNF586
